# Entrectinib_SW 1088

Organism: Homo sapiens
Source: Harmonizome dataset Tahoe Therapeutics Tahoe 100M Perturbation Atlas
Set type: drug perturbation
Association: gene-drug perturbation associations by differential expression of gene following drug perturbation
Measurement: gene expression by RNA-seq

Entrectinib perturbation in SW 1088 cell line (Tahoe Therapeutics)

Increased expression (100):
- SERPINE1 (serpin family E member 1)
- NAMPT (nicotinamide phosphoribosyltransferase)
- ERRFI1 (ERBB receptor feedback inhibitor 1)
- VEGFA (vascular endothelial growth factor A)
- ZMYND8 (zinc finger MYND-type containing 8)
- FTH1 (ferritin heavy chain 1)
- SFTPA2 (surfactant protein A2)
- FTL (ferritin light chain)
- IL6 (interleukin 6)
- COL6A1 (collagen type VI alpha 1 chain)
- ANXA5 (annexin A5)
- VIM (vimentin)
- AKAP12 (A-kinase anchoring protein 12)
- PTPN12 (protein tyrosine phosphatase non-receptor type 12)
- IGF2 (insulin like growth factor 2)
- SKAP2 (src kinase associated phosphoprotein 2)
- POLR2A (RNA polymerase II subunit A)
- RNF145 (ring finger protein 145)
- MRTFA (myocardin related transcription factor A)
- SERPINA1 (serpin family A member 1)
- TIMP3 (TIMP metallopeptidase inhibitor 3)
- AKAP9 (A-kinase anchoring protein 9)
- ITGA2 (integrin subunit alpha 2)
- ITCH (itchy E3 ubiquitin protein ligase)
- HSP90B1 (heat shock protein 90 beta family member 1)
- STK17A (serine/threonine kinase 17a)
- NOP58 (NOP58 ribonucleoprotein)
- MMP2 (matrix metallopeptidase 2)
- JARID2 (jumonji and AT-rich interaction domain containing 2)
- KDM6A (lysine demethylase 6A)
- NBAS (NBAS subunit of NRZ tethering complex)
- KMT2E (lysine methyltransferase 2E (inactive))
- SMAD2 (SMAD family member 2)
- PPIA (peptidylprolyl isomerase A)
- GOLGA4 (golgin A4)
- ERO1A (endoplasmic reticulum oxidoreductase 1 alpha)
- SERF2 (small EDRK-rich factor 2)
- ABCA1 (ATP binding cassette subfamily A member 1)
- STAT1 (signal transducer and activator of transcription 1)
- TMEM165 (transmembrane protein 165)
- USP34 (ubiquitin specific peptidase 34)
- EPB41 (erythrocyte membrane protein band 4.1)
- OSMR (oncostatin M receptor)
- CLMP (CXADR like cell adhesion molecule)
- TNPO3 (transportin 3)
- PAPOLA (poly(A) polymerase alpha)
- RBM25 (RNA binding motif protein 25)
- MDM2 (MDM2 proto-oncogene)
- HLA-B (major histocompatibility complex, class I, B)
- SH3GLB1 (SH3 domain containing GRB2 like, endophilin B1)
- DYNC1LI2 (dynein cytoplasmic 1 light intermediate chain 2)
- BTBD9 (BTB domain containing 9)
- FXR1 (FMR1 autosomal homolog 1)
- RIN2 (Ras and Rab interactor 2)
- KLHL7 (kelch like family member 7)
- UAP1 (UDP-N-acetylglucosamine pyrophosphorylase 1)
- PUM2 (pumilio RNA binding family member 2)
- PLAUR (plasminogen activator, urokinase receptor)
- SPPL3 (signal peptide peptidase like 3)
- ARHGAP12 (Rho GTPase activating protein 12)
- TNIP1 (TNFAIP3 interacting protein 1)
- PDIA6 (protein disulfide isomerase family A member 6)
- EIF4H (eukaryotic translation initiation factor 4H)
- COG6 (component of oligomeric golgi complex 6)
- NKTR (natural killer cell triggering receptor)
- SEC24A (SEC24 homolog A, COPII component)
- YEATS2 (YEATS domain containing 2)
- KANSL1 (KAT8 regulatory NSL complex subunit 1)
- ATP13A3 (ATPase 13A3)
- HIPK2 (homeodomain interacting protein kinase 2)
- MMP12 (matrix metallopeptidase 12)
- RPS14 (ribosomal protein S14)
- NCOA3 (nuclear receptor coactivator 3)
- ANKRD11 (ankyrin repeat domain 11)
- ZC3H15 (zinc finger CCCH-type containing 15)
- MX1 (MX dynamin like GTPase 1)
- TOMM7 (translocase of outer mitochondrial membrane 7)
- SEPTIN9 (septin 9)
- SEC24B (SEC24 homolog B, COPII component)
- RBPJ (recombination signal binding protein for immunoglobulin kappa J region)
- ANKIB1 (ankyrin repeat and IBR domain containing 1)
- PPME1 (protein phosphatase methylesterase 1)
- PRKRIP1 (PRKR interacting protein 1)
- PPIG (peptidylprolyl isomerase G)
- MSN (moesin)
- EIF4G2 (eukaryotic translation initiation factor 4 gamma 2)
- RAI14 (retinoic acid induced 14)
- RNMT (RNA guanine-7 methyltransferase)
- DNAJC2 (DnaJ heat shock protein family (Hsp40) member C2)
- GCC2 (GRIP and coiled-coil domain containing 2)
- WDR43 (WD repeat domain 43)
- PTPN1 (protein tyrosine phosphatase non-receptor type 1)
- RINT1 (RAD50 interactor 1)
- TPT1 (tumor protein, translationally-controlled 1)
- COPB1 (coat protein complex I subunit beta 1)
- RB1CC1 (RB1 inducible coiled-coil 1)
- TPM3 (tropomyosin 3)
- GOLT1B (golgi transport 1B)
- OGT (O-linked N-acetylglucosamine (GlcNAc) transferase)
- UBE2B (ubiquitin conjugating enzyme E2 B)

Decreased expression (100):
IGFBP3, GAPDH, COL1A2, SOD2, CD44, MACF1, MARCKS, VCL, COL6A3, ITGA5, LOXL2, HNRNPA2B1, COL1A1, CANX, LMAN1, LDHA, AHNAK, CAV1, MBD5, NRXN3, FN1, PTMA, KCNMA1, ZSWIM6, ARF1,
GBE1, P4HA2, TXNIP, CDK6, P4HA1, FUS, EIF3A, INTS6, AKT3, ABL2, RAD51B, COL5A2, PTGS2, DIAPH3, VEGFC, PSD3, DST, MYH9, NALF1, SEMA5A, RBMS3, DPYD, IMMP2L, PRSS23, EXT1,
PKM, NABP1, GLIS3, MYOF, HIVEP2, PRELID2, HSPA5, RBFOX2, ANXA2, TENM3, ENO1, FBXL7, BRD2, GNAS, SLC39A14, F3, COL7A1, THY1, MAP4K4, ASPH, ANO6, CDH11, CMIP, TPST1, RBMS1,
PALLD, PDE4D, MAML2, VDAC1, NUCKS1, HNRNPH1, HERC4, KLHDC10, LRRFIP1, MMP14, LGALS1, BRIP1, FTO, PTPRK, EDIL3, SCD, CLIC4, BRAF, HILPDA, PCM1, SQSTM1, SSBP2, RHEB, NR3C1, SEPTIN7
